MDM2-inhibitor
Homo sapiens, Enrichr library LINCS L1000 Chem Pert Consensus Sigs

Set type: genes differentially expressed after treatment with a drug or compound
Resource: https://maayanlab.cloud/sigcom-lincs/#/Download

Up-regulated or higher (246):
AHR, SDF2L1, EAPP, ANPEP, KAT6B, RXRA, MT1M, SIDT2, HACD2, ATP2C1, REPIN1, SRPRB, TBC1D4, MED23, MAB21L1, PLAC8, SLC12A8, VSNL1, MELK, VAPB, CLDN10, SH3YL1, REXO2, ECM2, REEP5,
EPHX1, GALNT12, IRF8, NLGN4X, KRT7, PSD3, SQSTM1, PMP22, PTPRZ1, ACP5, SLC1A3, SNX3, PBK, AQP1, SLC7A11, SLC23A2, RNASE6, AKR1C3, HSPE1, YES1, LIMCH1, CD55, GSTA1, UGT2B17, BASP1,
SNAI2, SGK1, AHNAK, WNT5A, CD58, RRAS2, SLC39A8, GYPC, FOXG1, HSPH1, AKR1B10, LRPPRC, USP7, CA2, EDNRB, IGFBP2, ASF1A, SLC2A10, ANXA1, NTRK2, TCTA, FAM3C, NDRG2, CCNB2, HSPA4,
SST, SCRG1, GPNMB, TMEM14A, F3, NCAN, FZD6, LDB2, FCGBP, MREG, TPD52L1, CHI3L1, ASS1, LMO4, UNC119B, TRIB2, GNE, BEX4, CD44, ANKRD27, PLEK, GCLM, SLC25A5, S100A8, CNIH1,
TMT1A, CEBPA, MAMLD1, FCER1A, ABHD4, SEMA5A, SLC7A7, GCG, PFKM, AKR1C1, PDGFRA, CARMIL1, CBX6, DNAJB6, CCT4, MRPS2, GPR137B, KCNJ2, DLD, FGR, CYP4B1, DOK5, STMN2, PLSCR4, MCOLN1,
DNAJB1, UCHL1, TMEM255A, HAPLN1, SLC7A8, DNAJB9, ADAM19, CHST2, PROM1, HSPA1A, TFRC, TXNRD1, CLCA4, DTX4, LRRC8D, SFTPD, CCNB1, BMP7, HSPA5, DPP4, ATP1A1, STARD7, STAC, PCCB, TLK2,
GNAQ, ADH1B, SLC26A2, SCAF4, HBB, TRIP6, GATM, CALR, ADH1C, PCDH8, MAOA, HMOX1, ATP2B1, CDC25B, PID1, BEX3, HSPA2, MAB21L2, PTDSS1, RGS4, CDO1, SCGB1A1, RHOBTB3, FAM168B, AQP4,
ATP6V0E2, HDHD5, AHCYL2, NRN1, TNFRSF11B, MAFB, XYLT1, GGH, MAGI2, FTH1, EIF5, DST, DSE, LMO2, ZC3HAV1, BAG3, SERPINE2, OBSL1, LAMP3, OPN3, FMO1, SPRED2, SLC4A4, PI4KA, RAB29,
CD302, HERPUD1, PIR, PAPSS2, MAVS, RNF167, SPP1, ZG16, NT5DC2, SLC1A1, DNAJA3, RAB9A, MBOAT7, SHOX2, CYP1B1, VCPKMT, ADCY7, ZIC1, CA4, HSPA8, PTGS2, GAP43, FXYD3, FMO4, BCL2L2,
BAALC, S100A9, CXCL12, PLXNA1, KRT6A, RAD23B, DSG3, TDP2, ABCA8, NCK2, B3GALNT1, NOTCH3, ARNT2, CHI3L2, SLC16A1, PPIF, GPI, ITPKB, FRY, SKP2, KAZN

Down-regulated or lower (245):
IER3 TUBA1A ICA1 TFF1 ICAM1 CXCL3 KRT23 NARF CCL20 PIM1 TM4SF4 APOH TGFA TGFBR2 S100P ECM1 LGALS3BP LTBP1 JPT1 CEACAM1 FRMD4B PBX3 CXCL5 ATF3 GALNT6
CXCL9 F2RL1 RARRES2 APOLD1 VPREB1 SEMA3F SCUBE2 G0S2 CTSZ TNIP1 CCL2 RPS26 HOXB5 GPX3 MYL2 CKMT2 LDB3 SELE CCL5 RHOB COL9A2 MYBPC2 NR2F1 KLK11 MAP3K1
CFB LCN2 OAS3 TAP1 AEBP1 THBS4 DES PDLIM3 JUN PYCARD SHB SERPINA3 PLIN1 ZMYND8 CARD10 TNNC2 VNN1 GSTM3 LGALS4 RSAD2 MAST4 SPARC FKBP5 APOB CLGN
ELF3 ANKRD28 PLAAT3 TLE1 FAR2 CDA IL6ST CXCL10 CRIP2 BST2 SULF1 AHSG ELK3 KLF6 TSPAN8 IRF1 ORM1 CKM CHMP4A ANGPTL4 FILIP1L RAB40B MDK DHRS2 OAS1
DACH1 FST CXCL2 ACTA1 PRKCQ DUSP1 ACTN2 PROCR NCAM1 HSPG2 TPM2 JUP RBP4 IGLL1 TESC BIK ACD CA9 WDTC1 COL17A1 WT1 RASSF7 IL32 CAVIN1 PLN
CDK7 GADD45B ISG15 PYGM STK39 EPHA2 ZNF91 TOX3 IL2RG IKZF1 MYL1 NT5E CXCL11 HGD SPINK1 TFF3 APOD SPAG1 HOXB6 TMPRSS3 EFNA1 GNAL ISG20 SIRT3 MEIS2
BMP2 RELB FGB QSOX1 PLOD2 LIF CGA FGG FOSB FOS UBE2G2 AZGP1 HERC6 TUFT1 ERAP2 MB BZW2 ITIH2 NFKBIA INHBA KIAA0753 MYO5C VIL1 NFE2L3 IRF7
LRRC15 MYB IL18 COL4A5 IPO13 STUB1 LAMC2 EREG DNALI1 BIRC3 NVL SORBS1 MARCKSL1 COL10A1 ALB BARD1 SEMA3A TNFRSF12A TYRP1 RRS1 NECTIN2 SH3TC1 COL9A3 PDGFC KLK6
IFITM1 RRP8 CRCT1 APOA2 AREG GBP2 NNMT SLC12A2 ALOX15B CCN2 IFI27 WASHC4 F5 INPP4B PMEPA1 TF HMGB1 F2R HIP1R SPINK2 ADIPOQ PDLIM1 CCN1 SINHCAF OASL
CETN2 ESR1 TMC5 AGR2 SOX9 CD9 MOK ZBTB35 GZMK TXNIP TM4SF1 TMEM135 CRIP1 AAMDC COCH FGL1 COL4A6 PGGHG SMTN HOXB2
